# CPC018 MCF7 24H-ski ii-10.0

Organism: Homo sapiens
Source: Enrichr library LINCS L1000 Chem Pert
Set type: genes differentially expressed after treatment with a drug or compound
Resource: https://clue.io/

Up-regulated or higher (69):
- ALMS1 (ALMS1 centrosome and basal body associated protein)
- ARHGAP12 (Rho GTPase activating protein 12)
- COLGALT2 (collagen beta(1-O)galactosyltransferase 2)
- CAPRIN1 (cell cycle associated protein 1)
- TM9SF1 (transmembrane 9 superfamily member 1)
- MISP (mitotic spindle positioning)
- ALDOB (aldolase, fructose-bisphosphate B)
- KANSL1L (KAT8 regulatory NSL complex subunit 1 like)
- ZNF132 (zinc finger protein 132)
- TMEM258 (transmembrane protein 258)
- CDHR1 (cadherin related family member 1)
- APBB2 (amyloid beta precursor protein binding family B member 2)
- RPAP1 (RNA polymerase II associated protein 1)
- C2orf68 (chromosome 2 open reading frame 68)
- ABHD6 (abhydrolase domain containing 6, acylglycerol lipase)
- CREB1 (cAMP responsive element binding protein 1)
- GPD2 (glycerol-3-phosphate dehydrogenase 2)
- C2CD5 (C2 calcium dependent domain containing 5)
- NCK1 (NCK adaptor protein 1)
- ERLIN1 (ER lipid raft associated 1)
- CD81 (CD81 molecule)
- ADH5 (alcohol dehydrogenase 5 (class III), chi polypeptide)
- CHN2 (chimerin 2)
- ENTREP3 (endosomal transmembrane epsin interactor 3)
- NOC2L (NOC2 like nucleolar associated transcriptional repressor)
- MBNL2 (muscleblind like splicing regulator 2)
- DTL (denticleless E3 ubiquitin protein ligase adapter)
- STK10 (serine/threonine kinase 10)
- LOC100170939
- C5 (complement C5)
- RNF34 (ring finger protein 34)
- B3GALT1 (beta-1,3-galactosyltransferase 1)
- CRBN (cereblon)
- ADAM20 (ADAM metallopeptidase domain 20)
- UBQLN2 (ubiquilin 2)
- PKP3 (plakophilin 3)
- SYNGR3 (synaptogyrin 3)
- PTK2B (protein tyrosine kinase 2 beta)
- AKR1C2 (aldo-keto reductase family 1 member C2)
- CACYBP (calcyclin binding protein)
- ANKRD12 (ankyrin repeat domain 12)
- CLN3 (CLN3 lysosomal/endosomal transmembrane protein, battenin)
- DDX31 (DEAD-box helicase 31)
- RFC2 (replication factor C subunit 2)
- ASRGL1 (asparaginase and isoaspartyl peptidase 1)
- INVS (inversin)
- USP14 (ubiquitin specific peptidase 14)
- CYP2A7P1 (cytochrome P450 family 2 subfamily A member 7 pseudogene 1)
- METTL4 (methyltransferase 4, N6-adenosine)
- CASKIN2 (CASK interacting protein 2)
- CD33 (CD33 molecule)
- ITGA8 (integrin subunit alpha 8)
- AMDHD2 (amidohydrolase domain containing 2)
- BHLHE40 (basic helix-loop-helix family member e40)
- PROS1 (protein S)
- GDI2 (GDP dissociation inhibitor 2)
- EP300 (EP300 lysine acetyltransferase)
- ABCA1 (ATP binding cassette subfamily A member 1)
- ITGA2 (integrin subunit alpha 2)
- ERGIC3 (ERGIC and golgi 3)
- SLCO5A1 (solute carrier organic anion transporter family member 5A1)
- AMZ2 (archaelysin family metallopeptidase 2)
- LOXL1 (lysyl oxidase like 1)
- BNC2 (basonuclin zinc finger protein 2)
- EPN2 (epsin 2)
- KCND3 (potassium voltage-gated channel subfamily D member 3)
- GRIK1 (glutamate ionotropic receptor kainate type subunit 1)
- ARHGDIA (Rho GDP dissociation inhibitor alpha)
- CBLL1 (Cbl proto-oncogene like 1)

Down-regulated or lower (24):
ADAM5, ARHGDIB, BCAT1, CADM4, CCNC, CDK17, CMA1, COL4A6, COL5A1, DAXX, DYRK1B, FERMT2, FRAT2, GFI1B, GMIP, GPATCH3, LHCGR, NET1, NPEPL1, PTPN21, QKI, REEP4, RPA1, TCEA2
